# BRD-K29415052_NVP-BGT226_HA1E_24_h_0.04_um

Organism: Homo sapiens
Source: Harmonizome dataset LINCS L1000 CMAP Signatures of Differentially Expressed Genes for Small Molecules
Set type: small molecule perturbation
Association: gene-small molecule associations by differential expression of gene following small molecule perturbation
Measurement: gene expression by L1000 assay

Increased expression (74):
- 1060P11.3
- ADGRG6 (adhesion G protein-coupled receptor G6)
- ADIRF (adipogenesis regulatory factor)
- ALDH6A1 (aldehyde dehydrogenase 6 family member A1)
- AMDHD2 (amidohydrolase domain containing 2)
- ANK3 (ankyrin 3)
- ASPN (asporin)
- C2CD5 (C2 calcium dependent domain containing 5)
- CAMLG (calcium modulating ligand)
- CCNB1IP1 (cyclin B1 interacting protein 1)
- CDC25B (cell division cycle 25B)
- CDK19 (cyclin dependent kinase 19)
- CDKN1A (cyclin dependent kinase inhibitor 1A)
- CHI3L1 (chitinase 3 like 1)
- CXADR (CXADR cell adhesion molecule)
- DGLUCY (D-glutamate cyclase)
- DST (dystonin)
- EIF5 (eukaryotic translation initiation factor 5)
- ENTPD1 (ectonucleoside triphosphate diphosphohydrolase 1)
- FOXG1 (forkhead box G1)
- FXR1 (FMR1 autosomal homolog 1)
- GAB2 (GRB2 associated binding protein 2)
- GADD45B (growth arrest and DNA damage inducible beta)
- GALC (galactosylceramidase)
- GLOD4 (glyoxalase domain containing 4)
- GPX4 (glutathione peroxidase 4)
- GUSB (glucuronidase beta)
- HLA-DPA1 (major histocompatibility complex, class II, DP alpha 1)
- HMGA1 (high mobility group AT-hook 1)
- HMGA2 (high mobility group AT-hook 2)
- HOXA5 (homeobox A5)
- INSM1 (INSM transcriptional repressor 1)
- INSR (insulin receptor)
- IRS2 (insulin receptor substrate 2)
- ITPR3 (inositol 1,4,5-trisphosphate receptor type 3)
- LETMD1 (LETM1 domain containing 1)
- LHX2 (LIM homeobox 2)
- MAP2K5 (mitogen-activated protein kinase kinase 5)
- MCUR1 (mitochondrial calcium uniporter regulator 1)
- MGAT4B (alpha-1,3-mannosyl-glycoprotein 4-beta-N-acetylglucosaminyltransferase B)
- MTA1 (metastasis associated 1)
- NEBL (nebulette)
- NID1 (nidogen 1)
- NOP53 (NOP53 ribosome biogenesis factor)
- NPC1 (NPC intracellular cholesterol transporter 1)
- NR1D2 (nuclear receptor subfamily 1 group D member 2)
- PAN2 (poly(A) specific ribonuclease subunit PAN2)
- PER3 (period circadian regulator 3)
- PHF3 (PHD finger protein 3)
- PIK3IP1 (phosphoinositide-3-kinase interacting protein 1)
- PNKP (polynucleotide kinase 3'-phosphatase)
- POSTN (periostin)
- RPS11 (ribosomal protein S11)
- RPS6KA5 (ribosomal protein S6 kinase A5)
- SAT1 (spermidine/spermine N1-acetyltransferase 1)
- SELENOP (selenoprotein P)
- SEPTIN10 (septin 10)
- SET (SET nuclear proto-oncogene)
- SLC20A1 (solute carrier family 20 member 1)
- SNHG32 (small nucleolar RNA host gene 32)
- SPATA20 (spermatogenesis associated 20)
- SPRY2 (sprouty RTK signaling antagonist 2)
- SPSB3 (splA/ryanodine receptor domain and SOCS box containing 3)
- SRPX (sushi repeat containing protein X-linked)
- STX1A (syntaxin 1A)
- SYNE2 (spectrin repeat containing nuclear envelope protein 2)
- TBC1D8 (TBC1 domain family member 8)
- TCTA (T cell leukemia translocation altered)
- TGFB1I1 (transforming growth factor beta 1 induced transcript 1)
- TGM2 (transglutaminase 2)
- TIMM17B (translocase of inner mitochondrial membrane 17B)
- TPP1 (tripeptidyl peptidase 1)
- WDR13 (WD repeat domain 13)
- ZNF91 (zinc finger protein 91)

Decreased expression (132):
CPE, IGFBP5, C3, MAN1A1, ME1, QPRT, SLC2A1, PSME2, IGFBP2, SCRG1, FKBP14, TMEM100, HMGCS1, SERPINE2, PANX1, PPP1R3C, OPN3, SLC16A3, MAP1A, ACAT2, DMTF1, ADI1, PSAT1, MLEC, IGKC,
S100A10, PRDX4, ATP1B1, FADS2, HSPB8, INSIG1, KDELR2, STC2, KLK10, GTF2A2, MT1E, MYD88, PGM1, CXCL10, PTGDS, LGALS3BP, MLLT11, CBR1, EGLN3, AK4, CXCL9, CADM1, CD58, CA12, SLC7A5,
PCP4, CD24, CXCL1, CCL20, PDIA3, ALDOC, ODC1, PHGDH, P4HA1, DHCR24, FOLR1, SC5D, PKM, IGL, NOTCH2, IL32, SQLE, CD3D, PDAP1, RHOB, CXCL8, MXRA7, PPIC, CD47, RRP12,
CAV1, ITGAE, CREB3L2, BNIP3, SOD2, KLK11, LRRC59, ISG15, LCN2, PGAM1, IGFBP3, CKAP4, TMEM45A, TCF4, MATN2, GREB1, CYP51A1, TNC, PGK1, LOXL1, SLPI, ITM2A, GALNT2, XBP1, DDIT4,
GSTM3, TMEM47, ESR1, CCL2, MSMO1, GCLM, SERPINA3, H2BC12L, ENO1, DEFB1, GPI, SCD, S100A9, ASS1, RDH11, P4HA2, ALDH18A1, CCDC92, P4HB, TCTN1, CTSC, GDE1, HIPK1, PFN2, SERPINB2,
EPHX1, VLDLR, COXFA4L2, PLOD2, FAM162A, MAGED1, JCHAIN
